Organism: Homo sapiens
Source: Enrichr library LINCS L1000 Chem Pert
Set type: genes differentially expressed after treatment with a drug or compound
Resource: https://clue.io/

Up-regulated or higher (69):
AASS ABCD3 ADH5 ADRA2B AKAP8L ALG12 AP2S1 AP3S2 ARID5B ASMTL ASPN ASRGL1 BSPRY C5 CACNG5 CCDC30 CCKAR CCL25 CFAP68 CLOCK CLU CUL4B DDX31 DECR2 DICER1
DTNA ELAC2 FAM149B1 FBXL12 FOXC2 GAPDH GNL3L GRK6 GTF2E2 HAVCR1 HERC6 HNF4G HOMER2 HSP90B1 HSPH1 IGHM JAG1 JPT2 KDM4A KLHL35 LGALS8 MAP2K3 MELK MIA2 MLEC
NFIB PSMB1 PWP1 SLC19A4P SMNDC1 SMYD3 SNCA STIMATE SYT11 SYTL2 TJAP1 TNFAIP8 TRIM13 UBE2C UBQLN2 WASHC3 ZNF33B ZNF586 ZNF768

Down-regulated or lower (51):
- ABHD2 (abhydrolase domain containing 2, acylglycerol lipase)
- ACBD3 (acyl-CoA binding domain containing 3)
- AFF1 (ALF transcription elongation factor 1)
- AFM (afamin)
- AKR1C1 (aldo-keto reductase family 1 member C1)
- APOE (apolipoprotein E)
- ARHGAP35 (Rho GTPase activating protein 35)
- ASGR1 (asialoglycoprotein receptor 1)
- ASMT (acetylserotonin O-methyltransferase)
- ATRX (ATRX chromatin remodeler)
- ATXN7L1 (ataxin 7 like 1)
- BABAM2 (BRISC and BRCA1 A complex member 2)
- CASP10 (caspase 10)
- CCND3 (cyclin D3)
- CCT8 (chaperonin containing TCP1 subunit 8)
- CD164 (CD164 molecule)
- CDH2 (cadherin 2)
- CDK16 (cyclin dependent kinase 16)
- CDS2 (CDP-diacylglycerol synthase 2)
- COPB2 (coat protein complex I subunit beta 2)
- CRYZ (crystallin zeta)
- CTDSPL (CTD small phosphatase like)
- CTNNA1 (catenin alpha 1)
- DRD1 (dopamine receptor D1)
- EGOT (eosinophil granule ontogeny transcript)
- ETAA1 (ETAA1 activator of ATR kinase)
- FH (fumarate hydratase)
- FKBP4 (FKBP prolyl isomerase 4)
- HLF (HLF transcription factor, PAR bZIP family member)
- HLTF (helicase like transcription factor)
- HMBS (hydroxymethylbilane synthase)
- HRH3 (histamine receptor H3)
- HSPA1A (heat shock protein family A (Hsp70) member 1A)
- HYOU1 (hypoxia up-regulated 1)
- KRT31 (keratin 31)
- LINC00588 (long independently transcribed non-coding RNA 588)
- MMP1 (matrix metallopeptidase 1)
- PCLAF (PCNA clamp associated factor)
- POP4 (POP4 ribonuclease P/MRP subunit)
- RETREG2 (reticulophagy regulator family member 2)
- SCP2 (sterol carrier protein 2)
- SLC25A16 (solute carrier family 25 member 16)
- TGFBR2 (transforming growth factor beta receptor 2)
- TUBB6 (tubulin beta 6 class V)
- WHRN (whirlin)
- ZNF79 (zinc finger protein 79)
- ZNHIT2 (zinc finger HIT-type containing 2)
- ZSCAN12 (zinc finger and SCAN domain containing 12)
- ZSCAN16 (zinc finger and SCAN domain containing 16)
- ZYX (zyxin)
- ZZEF1 (zinc finger ZZ-type and EF-hand domain containing 1)

Set: CPC016 MCF7 6H-puromycin dihydrochloride-10.0
